Organism: Homo sapiens
Source: Enrichr library LINCS L1000 Chem Pert
Set type: genes differentially expressed after treatment with a drug or compound
Resource: https://clue.io/

Up-regulated or higher (44):
DTL, ARHGEF17, IL13RA1, ADCY2, FTSJ1, AAK1, EIF3G, PRY, STX1A, MAU2, BAZ2A, C5, CCR9, CDH3, ZNF821, ANXA2P2, DNTTIP2, NPM1, CREB1, ATF4, COPZ1, ANXA2P1, DHRS12, GNAT1, DMAC2,
EHD2, SESN1, GREM2, CEP76, GYG2, KAT7, NUP85, UTP25, CCNC, EEF1D, WNT6, KHDC4, CCL25, GABBR2, CBLL1, CPD, KHDRBS3, INF2, COA1

Down-regulated or lower (62):
- ABHD2 (abhydrolase domain containing 2, acylglycerol lipase)
- ADRA1A (adrenoceptor alpha 1A)
- AFF1 (ALF transcription elongation factor 1)
- AHNAK (AHNAK nucleoprotein)
- AKTIP (AKT interacting protein)
- ALOX5AP (arachidonate 5-lipoxygenase activating protein)
- ANKRA2 (ankyrin repeat family A member 2)
- AQP1 (aquaporin 1 (Colton blood group))
- ATP5MJ (ATP synthase membrane subunit j)
- BCKDHB (branched chain keto acid dehydrogenase E1 subunit beta)
- BIRC3 (baculoviral IAP repeat containing 3)
- BNC2 (basonuclin zinc finger protein 2)
- C19orf53 (chromosome 19 open reading frame 53)
- CALCB (calcitonin related polypeptide beta)
- CD84 (CD84 molecule)
- CD86 (CD86 molecule)
- CD8A (CD8 subunit alpha)
- CDX4 (caudal type homeobox 4)
- CEP135 (centrosomal protein 135)
- CLEC16A (C-type lectin domain containing 16A)
- CLN5 (CLN5 lysosomal BMP synthase)
- CNPPD1 (cyclin Pas1/PHO80 domain containing 1)
- COL6A2 (collagen type VI alpha 2 chain)
- CORO1A (coronin 1A)
- EED (embryonic ectoderm development)
- ESRRA (estrogen related receptor alpha)
- HNF4A (hepatocyte nuclear factor 4 alpha)
- HOXA11 (homeobox A11)
- HSPH1 (heat shock protein family H (Hsp110) member 1)
- IARS2 (isoleucyl-tRNA synthetase 2, mitochondrial)
- IFT81 (intraflagellar transport 81)
- IGHM (immunoglobulin heavy constant mu)
- IL16 (interleukin 16)
- ITSN1 (intersectin 1)
- KRT8P12 (keratin 8 pseudogene 12)
- MELK (maternal embryonic leucine zipper kinase)
- NPEPL1 (aminopeptidase like 1)
- NQO2 (N-ribosyldihydronicotinamide:quinone dehydrogenase 2)
- PAPPA2 (pappalysin 2)
- PHGDH (phosphoglycerate dehydrogenase)
- PKLR (pyruvate kinase L/R)
- PLEKHH3 (pleckstrin homology, MyTH4 and FERM domain containing H3)
- PLXNA1 (plexin A1)
- PPP1R15A (protein phosphatase 1 regulatory subunit 15A)
- PSMC6 (proteasome 26S subunit, ATPase 6)
- RBCK1 (RANBP2-type and C3HC4-type zinc finger containing 1)
- REEP4 (receptor accessory protein 4)
- RFPL2 (ret finger protein like 2)
- RIMS2 (regulating synaptic membrane exocytosis 2)
- RPA1 (replication protein A1)
- RPL18 (ribosomal protein L18)
- RREB1 (ras responsive element binding protein 1)
- SGCB (sarcoglycan beta)
- SIKE1 (suppressor of IKBKE 1)
- SLC29A1 (solute carrier family 29 member 1 (Augustine blood group))
- SOX11 (SRY-box transcription factor 11)
- SPINK2 (serine peptidase inhibitor Kazal type 2)
- SRC (SRC proto-oncogene, non-receptor tyrosine kinase)
- SSTR3 (somatostatin receptor 3)
- TFDP1 (transcription factor Dp-1)
- XBP1 (X-box binding protein 1)
- ZNF148 (zinc finger protein 148)

Gene set: CPC014 HCC515 6H-BRD-K56343971-10.0
